# CPC015 MCF7 6H-sulconazole nitrate-10.0

Organism: Homo sapiens
Source: Enrichr library LINCS L1000 Chem Pert
Set type: genes differentially expressed after treatment with a drug or compound
Resource: https://clue.io/

Up-regulated or higher (19):
- AAK1 (AP2 associated kinase 1)
- AHCYL2 (adenosylhomocysteinase like 2)
- AP3S2 (adaptor related protein complex 3 subunit sigma 2)
- ATN1 (atrophin 1)
- ATP6V0C (ATPase H+ transporting V0 subunit c)
- ATP6V1D (ATPase H+ transporting V1 subunit D)
- CASKIN2 (CASK interacting protein 2)
- DHX38 (DEAH-box helicase 38)
- DNTTIP2 (deoxynucleotidyltransferase terminal interacting protein 2)
- E2F4 (E2F transcription factor 4)
- FUBP1 (far upstream element binding protein 1)
- GYS1 (glycogen synthase 1)
- ITGA4 (integrin subunit alpha 4)
- KDM4B (lysine demethylase 4B)
- KLHL27 (kelch like family member 27)
- KRIT1 (KRIT1 ankyrin repeat containing)
- NPRL3 (NPR3 like, GATOR1 complex subunit)
- POLR3G (RNA polymerase III subunit G)
- TSPAN3 (tetraspanin 3)

Down-regulated or lower (15):
EML3, ASB4, ARHGAP28, DHX29, CMAS, BBS4, QTGAL, CIB2, SPEN, OR10J1, CNGB1, CHD7, DIPK2B, ITGA6, BMP1
